GSE213410 2 V 3 CALCITRIOL HUMAN
Homo sapiens, Enrichr library RummaGEO DrugPerturbations 2025

Study: GSE213410
Set type: genes differentially expressed after treatment with a drug or compound
Resource: https://rummageo.com/

Up-regulated or higher (1442):
C10orf105, PLEKHA6, GAS1, PTPRZ1, SPRYD4, GOSR2, FOS, PTRH2, WDR55, PDCD2, CLDN4, CD83, POMT2, EFEMP1, TMPRSS2, PCDH11Y, VCAM1, POLR3B, GNAQ, ZNF649, COG8, EML4, DAW1, MFGE8, PRKD1,
LPAR4, PES1, FBXW8, NKIRAS1, DMRT1, MFN2, BSCL2, CEP43, DNAJB4, COL15A1, GRIK3, DRD3, C1orf116, NFIA, DHX33, PRPF19, EFNB3, CFAP300, HS6ST2, AHNAK, ARHGAP10, CAMKV, HSPA1A, TRIM58, TSLIG3A,
TRIM4, ZRANB2, TMEM266, ABCA5, ABCA1, HTR1B, VWDE, TERF1, SLITRK5, PLXNA2, COQ8B, DRC3, OR51I2, EPOP, CXADR, EIF4EBP2, ZNF732, PLEKHG3, FAM229B, MAPK4, QPCT, NOMO3, PKNOX1, DHFR, SETD6,
PHKG2, S100A4, C10orf90, MX1, ISG20L2, INTS6, ZNF423, TRNP1, ATP8B2, RSPH3, EOGT, TNFRSF21, CDK2AP1, SLC22A23, ENOX2, TIMM10B, SUMO2, TOR4A, FCHSD1, USP49, C2CD2, DPYSL2, NEK11, SPECC1, DISP1,
TIPIN, TBPL1, TLE1, DYSF, FGFR1, COL18A1, CRB2, TRIL, RND2, TRDMT1, MSH2, ITLN2, ANO4, PXMP2, DSE, IRAK1BP1, DIDO1, TP53BP1, ASB9, ABTB2, H4C15, ATP1B2, ZNF629, STIMATE, LTB4R,
SLC12A7, HM13, ACADSB, CLDN19, CFAP299, ELOA, RRM2, ARMC9, PDGFA, CACHD1, HAPLN3, ANKRD50, MIPEP, ARL17A, LRATD1, SCN4B, CDH24, MECOM, JMJD6, ZNF83, NID2, SLC68A1, RHBDF2, APLNR, ZNF322,
ARL17B, LCK, CHCHD2, CSRP1, UCMA, ADAM28, STK4, MEOX1, MEIOSIN, MTCL1, TCF15, GLP1R, DYRK3, NOL10, SLF2, CREBZF, NXPH3, ELAVL2, RIMBP2, SH3PXD2B, FAM3B, ITPKA, CD24, SPEM2, ZNF718,
ZNF175, CYP4X1, NUDT4B, DCAF5, H3C7, ABHD2, AGPS, NUP214, DUSP16, FCGBP, PTBP2, CABLES1, P2RY2, CCR1, EDF1, MRPL21, GGTLC3, DRC2, GFOD2, PGA4, HS3ST3B1, PAQR5, MYBBP1A, JRK, SLC12A1,
H2AZ2, B3GNT7, TPM3, RRS1, SLC1A2, LRRC10, ACP2, MPLKIP, DDX52, RBBP4, GRM3, DNAAF1, SEL1L, CAPNS2, ZCCHC14, DUSP6, MOCOS, TRIM2, RPP30, IFT20, MUSK, CSTB, CRELD1, RWDD2B, DGKB,
PSMC5, IRX6, FOXP4, C21orf58, ADGRG1, AREG, SAFB2, SACK1F, PREX1, SOX21, SLC36A1, SOD1, WDCP, ADAMTSL1, IPO4, SIAH3, KRTAP5-11, MATN2, TSGA10, FERMT1, RELN, TMPRSS13, S1PR1, DNAJC2, G3BP2,
LRRC3, GPATCH1, PWP2, SLC15A2, PDE12, NREP, TSPAN9, PDPK1, UTP14A, MUC19, NCAPG2, TFCP2, CDC6, PCDHGA11, ATP11A, MC4R, ATP2B4, CHD8, PANX1, SEC14L4, ATIC, SPTB, UBALD1, NCOR2, PPIA,
GRHL2, PYGM, NKX1-2, LINS1, MACC1, CPNE5, PPL, HESX1, ZDHHC22, LIMD1, CCDC88C, MEX3A, NLGN4Y, SLC1A6, UBTF, SRRT, LRRC37A2, NASP, PCDHB14, IRAK1, KDM5D, NFKBIB, USB1, RAB17, DNAH7,
TYW3, SLC32A1, LZTS3, SHISAL1, CD4, APCDD1, CCM2L, EIF1AY, SUPT6H, MON1B, KIT, RASSF3, OTX1, ZNF274, RABL2A, ABHD8, ZNF276, SULT1A1, GDF11, ACTL8, OSGEP, FAM117A, TMEM50B, SIX2, SPATA13,
ABI3, PDXK, UTP15, CHKA, PDLIM5, SCG3, SNX33, SPO11, B3GALT1, NSDHL, ERRFI1, BICDL1, NTNG2, LPCAT1, CLCN4, EFHD2, DPEP1, VAT1L, TNS1, THNSL2, CMAS, SFXN3, IL32, JAKMIP3, NADSYN1,
METTL25, DSCC1, SRSF2, TTF2, CCKBR, CDK13, PYROXD2, MMS22L, PRPF3, EVPL, TARDBP, NKX6-1, ZNF584, NAV1, RBBP8NL, POLR1D, LLGL1, SRSF1, SELENBP1, CRACD, RBM11, LETMD1, ADAMTS10, NCAN, TRMT6,
MPP2, ZC2HC1C, SCN4A, GNAI1, EIF2AK4, MYBPC1, IGFBPL1, RBM17, TTLL13, THUMPD3, ATOH8, TIMM13, HDAC9, TLL2, TEP1, SYT7, KANK2, DHCR7, BRIP1, CLU, ATP5PF, EIF2B2, GRM8, TPX2, MTSS1,
FARP2, RAB13, ANKRD6, SLC24A3, GLB1L3, PABPN1, DAAM2, DOCK4, UTY, SYT2, CYTH2, ORC5, CTBP2, RPS26, CCDC6, TRABD2A, PAICS, PALM2AKAP2, TRUB2, CERK, GUF1, MAP7, ADARB1, HEY2, AFF2,
ATP1A2, ZNF454, SEPTIN3, RNF128, RPF2, SDK2, SAP30, DNMT3L, CHRNA9, ERGIC1, CA12, ARAP2, CRIPT, CHGA, FBXO41, NECTIN1, ZNF778, IL2RB, PSTPIP1, EML1, DDX56, DDX46, CD82, IGF2BP3, EFNB1,
KLHDC7A, THEM6, AMBP, HPS1, MEGF10, RER1, CDK11A, CFAP68, SQLE, LPAR3, GDPD2, FERMT3, CPSF6, FRMPD2, DDX19B, CYYR1, NCAM1, SETX, OPRD1, JAM2, NPTX1, ARID3B, TIMP2, SNRPG, PPAN-P2RY11,
TSPAN14, RARG, TMSB4Y, NOPCHAP1, PNLDC1, INPP5D, OSBPL1A, ZFYVE27, VPS26C, PASD1, TMEM150C, ECSCR, CNOT10, SUOX, IGFBP6, BAHD1, FAM222A, PANK1, CCND3, RASGEF1B, OSTM1, KLHL34, FNTA, ZACN, CXorf49B,
RPL22L1, BMP6, FOXO1, NXPH2, HIF3A, TAF1D, B3GALT5, KCNJ2, IKBKG, LDB3, RGS5, SFRP2, SMN2, LIAT1, NCKAP5L, EXO1, ZDHHC14, PLAGL2, DPYSL5, HUNK, ST6GAL2, USP9Y, DNER, HMGN3, ADM,
RRP12, AOX1, AATF, KDR, SLC38A5, LAP3, ALPL, CEP295NL, CEBPZOS, AKIRIN1, AMPD3, SETBP1, PCSK1, PSMD3, ADGRG2, URB1, HLCS, CKB, MSANTD2, FAM124A, LAMA1, FBN2, GRIA4, ITGB1BP2, MVD,
SIPA1L2, ANKRD33B, AMOTL1, WDFY2, NAV2, ITPA, LYNX1, GLYAT, ACSL3, OBSL1, KIF15, NDUFA8, PSMG1, SYT3, LZTFL1, LRRC75A, PIP5K1B, PAG1, LOC102724560, CPLX2, MAP3K8, TIAM1, POFUT1, STOX2, ITPK1,
LAMB1, MAT2A, FUBP1, NRIP3, ANKEF1, SLC27A3, ARL4C, POSTN, KCTD15, ETS2, CFAP298, SPATC1L, USP48, DIP2A, ASMT, WBP4, SHB, PKP1, TWNK, WWC1, RGS8, ALKBH8, AKAP3, TAF13, MCM8,
ARC, ZNF280D, PROM2, TEC, NOLC1, PALB2, LTN1, PITPNC1, HCN4, PBX1, SAMSN1, PUS7, SLC52A3, PRKG1, SLITRK3, MYRFL, HSPE1, FARSA, TRAM2, NVL, TMEM178B, EPHA4, TRPM6, BLACAT1, DDX5,
PIPOX, FLVCR1, GABRA5, EPHB1, CHML, CUX2, FOXI3, BRWD1, SOBP, EGFLAM, CRYZ, PRMT2, ZNF207, SLX9, IL17RA, GAA, ADAM15, ERG, LRRC8A, GDF7, KCNV1, GFRA2, PLCH1, SERF1A, CORO2B,
WNT5A, IRX5, CMTR2, TGFBI, PRPH2, HNRNPK, LOC102724428, POLR2L, ANKRD28, SLC38A12, CTDNEP1, MAF, FAM171A2, SRXN1, KBTBD8, TFDP2, HSPA8, EXOSC9, RNF40, MCC, GNG14, PRKAR1B, ZBTB2, MCM3AP, TRIM38,
MOSMO, UNC5D, IQCB1, EGR1, OBI1, ZNF589, UTP20, CCBE1, SPOCK3, SEPTIN6, TNFRSF12A, DPH7, RHBDL3, USF1, SNAPC4, DCC, OLFM1, DDX23, TLL1, GTF2H2C_2, ENTPD7, CNTN2, ATP6V0A2, PCF11, MARK2,
CDC25A, CLCN6, SLC25A48, SCLY, IER5, ZIC2, SLC4A4, CPXM2, GLRX, U2AF1, RPS10-NUDT3, MRPL36, ATAD3B, PFKFB3, PCLAF, SHISA2, RAMAC, GRK7, ATRIP, GRAP, RPS4Y1, MACROH2A1, TSHZ3, NPAS4, HSPB8,
RUNDC1, SSBP1, CTSK, TNFRSF11A, CNKSR3, ZPR1, DDA1, ZNF320, PTCHD4, SPSB4, PNPLA3, FAM177B, CALCRL, CAVIN3, SLC16A10, AHDC1, GLUL, POU3F4, GSDMD, FLT1, ARK2C, IDI1, C13orf42, NEK8, GPRC5D,
PRRT3, SCAF4, TRMT13, NEK6, SPAM1, ZMYND19, DDX3Y, RPL27A, RBM19, ALPK3, FBXL18, CRYZL1, IL21R, NHLRC1, STON2, COQ4, LZTS1, CISD3, PCDHGA10, LRRN1, PTTG1IP, SYNJ1, TMEM163, SRY, CDH23,
ECRG4, GJD3, FARSB, CPEB3, DNAJC15, UPK3B, HTR3A, ZNF667, PHLDB2, NOS1AP, PPP1R17, SON, UFD1, GSTT2B, FRMD1, SLC37A1, ARHGEF5, DOK3, DAGLA, THUMPD2, RBM28, L1CAM, SHPK, PRDM14, EPC2,
HAS3, GART, RAB27B, ARID1B, TNFRSF25, ASF1B, NANOG, WDR4, FKBP11, PIGG, ITGB7, PCDHGC3, ZWINT, SF3A1, ZFP41, NLK, PDCD5, ZNF587B, TRAPPC10, HYAL3, LTB4R2, ARID1A, FZR1, ZFP36L2, GALM,
MYG1, LCE1E, NDUFA10, IFT80, ATP5PO, HMGN1, TUBGCP4, PRDM15, DNAJA1, SH3BGRL, LRRC10B, RIIAD1, AUTS2, FOXO3B, SOX9, ADGRF3, SERTAD2, NEK9, ZNF248, SLC22A31, STAC, METTL8, PLXNA4, GAREM2, FZD1,
SLCO4A1, MPV17L, FMN1, AAR2, BNC1, ABHD4, CHAF1B, ACOT13, TIMD4, DSPP, TCHH, RGS16, SLITRK2, MAP3K9, PEDS1, CDH19, LAMA4, FGFR2, EXOG, GPC3, MGAT5B, GFOD1, RGS7BP, MSI1, IGSF8,
NTS, USP25, ZNF2, GLCE, PLA2G4C, RDH12, P2RX1, TRIM66, ENC1, LARGE1, PAPSS2, NSG1, DBF4, LYN, CSDC2, ACP4, LYRM2, SERF1B, TENM4, BRINP1, NRIP1, HCK, SLC16A9, PRRT4, SUGT1,
CX3CL1, PAPLN, APP, KIF21B, AIF1L, NPR1, KCNG3, NCOA5, NELFCD, ZFY, LMBR1, OR10Z1, ODR4, TMEM126A, KIF3B, QPCTL, SEPHS1, FMNL3, MAPRE2, QSER1, POFUT2, MORC3, KRT7, IL12RB2, NGRN,
VASH2, PIMREG, BMP2, CGN, BRD3, DNAJA2, CT45A10, LRRC4, MBNL3, ANKRD34B, H2BC3, PLCB2, SLC5A3, C8orf34, UGT2B11, MCOLN3, LILRB1, CCDC184, SYNCRIP, AFAP1, RORB, DPYS, TCF7L2, ZNF789, HEG1,
H2BC14, DDI2, SNX24, NOL6, TMC1, SMPDL3B, LRRC3B, NXF1, PLCXD1, GCNT1, SLC19A1, IL17RD, SYT17, DOK5, CYB561A3, NR1H3, MAGI2, NOP56, COL21A1, DBN1, ZNF107, FYN, PBDC1, AIF1, CXCL12,
CTNS, USP36, MPO, FLRT2, ZNF251, IQCJ, ANGPTL2, TP53, HNRNPM, MAFB, ARHGEF6, TFG, ECHDC3, ANKRD35, STXBP4, CYRIB, GATD3, RNF125, PTBP1, PROM1, HOMER3, CTSV, KLK6, ZIC5, PARD3,
ZBTB9, GINS4, PFDN5, GPR176, XTBD1, KIAA1143, DNPEP, FAM185A, ABCB1, TNFAIP2, HEMK2, CAPN13, TMEM33, COX11, KLHL21, ZNF41, TCEAL6, AMH, SERPINF1, C1orf21, H2BC12, VMP1, C11orf87, ZNF562, PIGW,
MYCN, ZNF544, ZNF585B, SELENOI, SLC17A9, GSN, TERF2, ZNF33B, ZNF540, SULT1C4, BICD2, STK36, PCDHA11, SSTR2, EPHB2, PPP3CA, IGFBP1, KIF21A, PBX3, ERBB3, EBPL, ACVR1, TAB3, SLC4A7, ZDHHC11,
ALDH1A1, GNPDA2, INTS7, CARMIL1, FAM89A, TMEM184C, FOXO3, CEMIP2, DYNLL2, OR2L5, F8, C2CD3, GASK1A, DRC11, H3-7, GRAMD1B, NUDT16, SGMS1, CROCC, FAT2, PCM1, TRABD2B, TNPO2, CPEB4, RND3,
ZNF528, CGNL1, HHAT, UMODL1, SH3PXD2A, NRCAM, TIGAR, ARHGEF19, CLNS1A, ALOX15, SRGAP2, NOL12, CCDC47, SPARCL1, SPAST, ABHD17C, OSBPL10, SLC6A8, INTS3, USP54, BRICD5, TRPM8, HOMEZ, MCOLN1, C16orf89,
RPS14, MAGEA8, VPS37B, AFAP1L2, HECA, ACSBG1, ADGRA2, EMX1, ANO9, RAPGEF5, C1orf226, UBE2T, ST8SIA6, BLM, ASS1, CACNA1G, HSPH1, SP6, IKBKE, GLOD5, GOLGA7, IGSF1, UBE2G2, GAPDH, STXBP6,
PCSK2, GABRP, ZNF132, ZNF37A, TUSC1, CHORDC1, ADCY5, RUNDC3B, SPATA33, LGI2, IL34, RSRP1, SCD5, AGO1, DDIAS, SMOC2, ETNPPL, RRP1B, ERLN, GNA14, RGPD8, USP17L20, CLTCL1, TTC13, PLA2G3,
RPS4X, GABPA, KCNH5, SGSM2, TFPI2, TINAGL1, MRO, CHST15, NMRK1, TNFRSF8, CCT8, PEX26, TRMU, TBX10, PITPNA, DCT, SHF, FLNB, ADCYAP1R1, DYRK1A, HBEGF, ZNG1A, GRAPL, CFAP418, GDAP1,
HLA-DOA, BCKDHB, MROH6, METAP2, GFPT2, WFIKKN1, THSD7A, ADGRB2, GALNT18, BKGD, TMTC1, VIL1, CBR1, SOCS3, TFF3, SLC38A7, TMEM151B, ZNF835, TGIF1, ITSN1, ST6GAL1, TSPYL5, PTAFR, TFF2, SF1,
GSTT2, CSPG4, RIC8B, CAMKK1, CBX6, VWC2, GLIPR2, RRP9, NAALAD2, ZNF680, PCGF3, DAXX, TMEM179, TFIP11, BMF, CFAP410, TBC1D8, COL27A1, ASTE1, CCDC125, BCORL1, CSKMT, LRRFIP1, RPL7L1, PTGER2,
FUT8, PRKCB, LARP1, TKT, C12orf56, CHST1, TMEM132B, CLMN, GRM2, CHGB, ALG1, TVP23B, CHST7, SH2B1, METAP1, PTPRT, SIGLEC6, MALL, DEGS1, SHISA9, IGSF9, MIS18A, USP21, SNRPD3, CHST2,
BEND3, CTTNBP2, TRNT1, CLPTM1, SELENOP, SLC35F2, CFAP95, SMIM11, TET3, SEMA7A, SLC12A8, NAIP, LHX9, SALL3, RGPD4, SLTM, MCCC2, HTR7, HMGCS1, C1orf198, SHMT1, PLEKHO2, HRH3, PA2G4, CFAP157,
LYRM4, ANKRD30BL, IDH3A, CD1D, RNF103-CHMP3, HRNR, DHRS11, PAXBP1, PPID, CRISPLD1, BRINP2, RALGAPA2, BNIP5, DCAF8, ZNFX1, ZKSCAN7, SEMA5B, SHISA6, SORCS3, CTIF, SOX3, NPEPL1, FXYD6-FXYD2, DONSON, RIPK4,
SOD3, NACC2, SIGLEC10, HIP1R, XKR7, RAB31, KLHL7, EFHC1, FTSJ3, SFXN5, S100A14, EFNB2, ZNF266, FBLL1, TSR1, MYLK2, GRPEL1, IRS2, KLF10, HDGF, CAPN11, RYR3, GLI2, KLHL14, GDPD1,
KCNQ5, CLN6, KRABD5, RTN4RL2, NPHP4, PEA15, GRIN2B, SIM1, MRPS6, ZFTA, ACKR3, B3GAT1, GCSH, ERVMER34-1, ZNG1E, TOM1L1, PCNT, MOK, COX16, DUSP2, DBX1, SLC41A1, RNF166, TMEM191B, SLC7A8,
MAP6, NDUFV3, NSD1, RDH13, TRIM71, F13A1, DGKI, NRXN3, MSI2, PRICKLE2, TBCCD1, FZD2, GLT8D2, ZSWIM6, MGAT4C, CACNA1E, KRT3, NMU, FLVCR2, WNT2B, FEM1C, PUS1, ICOSLG, FAM78A, MMP17,
SRP54, MYO1B, TPSD1, GLTP, NCOA2, C22orf42, TP53TG5, RIMS4, ABCG1, SH2D5, RAB25, ACE2, ZNF726, ENPP6, SFRP1, EFCAB6, BTG2, DNAJB1, FZD8, RAPGEF2, SHISA3, LYRM7, DIAPH1, YBEY, PPP2R2B,
GPR143, CLVS2, COL13A1, MMRN2, MACROH2A2, TBC1D4, MOV10, SLC1A3, ECD, SLIRP, TAC3, GTF2F1, PDE10A, GIMAP8, THYN1, AGAP4, HSBP1L1, RAB15, SFPQ, CASP9, LSAMP, MREG, DCTN5, MCM4, RFC2,
PDE9A, UHRF1, CDC37, NIPAL3, TBL1Y, TRIP13, CHMP4C, PDE4DIP, GPR75-ASB3, B3GALNT1, DISP2, ATG10, SOX11, ADAM22, RBM8A, RND1, CLUH

Down-regulated or lower (527):
PDGFB, NEDD4, TBX1, KLHL22, TANC2, SRD5A3, RNF157, CHRDL1, SPON2, SHROOM4, PARP9, HEPH, NPIPB12, PPIE, JOSD1, SERPINB9, HS3ST5, GAS7, NKAPL, SEPTIN5, GDF15, ENTREP1, CTNNA3, GRAMD4, ACSS2,
FTH1, ADCY2, PIKFYVE, RAG1, HAPLN1, LRRC34, QNG1, ACBD5, MED24, FGF13, DPPA2, DHRS3, HLA-DQB2, PLP1, TMEM143, CCDC169, ENTPD2, ADAMTS16, GDA, SSH1, TTC39C, ARHGAP25, RNF169, CENPA, SPDYE8,
SORBS2, GALNTL6, COL5A1, CDK5RAP1, COPG2, PLAAT3, MAML3, CACNG7, PLS3, KIF2C, ZBTB4, EDIL3, FAM111A, PTPN14, PCDH11X, RIPOR2, TNNC1, SLFN13, ACTC1, CTSF, ATRNL1, MAP3K6, CBX7, VWA8, AMACR,
COL4A6, CHODL, RASAL3, PBK, GPSM2, DIP2C, ARRB1, DCX, ZNF555, PYGL, SEC14L2, EDEM1, OSMR, PRKX, CKAP2L, COL4A1, CDKN1B, SEMA6A, PIWIL2, CCDC3, WDR76, VIM, ABCA3, USP28, ADAM9,
DPEP3, HERPUD2, POTEF, PER3, MAOA, HERC5, IDUA, VSNL1, ARL10, DDIT3, PHLDA1, PGM1, ABHD12B, PRG2, MMP9, JAK1, MICB, FA2H, PCDHB2, NPY5R, ITGA7, DUOX1, CDK16, MAST4, PHC1,
RAB20, CNTNAP3B, MADCAM1, ACTA1, PLAAT5, DTX3L, GSTM1, TRPS1, NID1, JARID2, SEPTIN8, PRKCQ, RAI14, HLA-C, AADACL3, OGFOD3, MAN2B2, CECR2, TNFSF9, SLC25A6, SLC25A21, BST2, EPG5, RHOU, SLC44A5,
TUBE1, GALNT11, COL22A1, PRPS1L1, SORL1, PTGDS, FAM53A, CTSZ, USP11, WASF2, COL4A5, IGF2BP2, MEIS3, LIX1L, ADAMTS5, PIR, ITGB4, RBBP7, CXorf38, NR1I2, ENO2, MSN, ZSCAN20, MGARP, ELMO1,
KNDC1, NEBL, GNG4, POLA1, SLC25A23, SIRAL2, SUSD3, FBXW4, SPIN3, PLIN2, FAT4, TRRAP, RMI2, ALG13, NAPRT, HMGB3, CCDC169-SOHLH2, SLC2A14, TRIM22, UVRAG, CD99L2, RBMS2, LEFTY1, NRP1, IL15,
SREBF2, GNG7, SPART, BCAS3, RNF212, HTATIP2, IFRD1, PLXDC1, PPP3CA, SEMA3A, PEG10, GSTM4, ATP6V0E2, UBA1, RPEL1, LDHD, AGPAT3, ZNF300, IFFO1, GOLGA8O, XYLT1, HAS2, MASP1, GRPR, TFCP2L1,
PRAF2, SUMF2, LRRC41, SUCLA2, PDPK1, EGFL6, SEC14L1, SERPINB1, ULK2, PCDHGB5, SLC66A3, ANP32B, LNX1, ARSL, CCSAP, XCL1, GGT7, NTPCR, MKRN1, SLC12A4, ABCA2, TLCD3B, PDE4B, ARHGEF10, LMF1,
FGF4, CXXC1, TIPE1, GATA4, OPTN, PIEZO1, C1QL3, TRPC1, ARHGEF25, MDGA2, FBXO36, IER3, RGPD1, C17orf107, KIF2B, FZD10, TRIM21, S100A10, IRS4, KCTD7, PKIB, IAH1, LUZP2, FAR2, ZFX,
HES4, POLI, CABIN1, SLC13A1, LRFN5, MTMR3, TYW1B, H6PD, OLFML3, REG1A, TSTD2, MATN3, CCND1, ADCK2, NAP1L3, PPP1R14A, ATP1B1, DTNA, SCRN1, SNAP91, AKIP1, PRKCZ, SGCE, CARD11, COL23A1,
TM7SF2, ABR, STX17, PTPRQ, PSD2, PXDN, DIAPH2, RGS6, XPC, SULF1, PCDHA1, FOXJ1, PDPR, NPRL2, GNAL, LGALS1, HERC6, TRAPPC2, HTR2C, PCDHB16, MT2A, TRIM32, PCDHA6, FN3K, TPST2,
CHD3, PGPEP1, TCERG1L, EPS8L2, SUSD1, PABPC5, NANOGP8, ZNF217, ZNF714, PELI1, FEZF1, BSPRY, DPYSL4, HLA-B, FLNC, NQO1, RALB, XKR5, ATP8B3, UPK3BL1, SLC9A7, ELAPOR2, CCDC141, MAP4K2, UTF1,
RBM46, ADA2, COL28A1, STMN2, TUNAR, ATG16L2, C3orf18, REEP4, RGPD2, RGS12, RNPEPL1, HPS4, ZNF236, UBQLN2, IFITM1, ZNF699, NPY1R, ERAS, CCND2, CTPS2, PCDH10, TAFA5, ZNF619, SUN2, AMOT,
TMEM8B, CDHR1, IDS, HES3, PLCB1, WNT16, TMSB4X, CTSH, GYG2, TGFA, ZNF578, HLA-DRB1, COL4A2, BLVRA, KIF27, SLCO1A2, VGF, ZNG1F, DNMT3B, PCIF1, PLEKHA2, SYTL2, DZIP1, NUDT18, PEX6,
SLC2A3, TLE7, PRUNE2, CASK, SUSD2, MYH14, HMCN1, HPCAL4, AKAP10, ERMARD, CNTRL, CMC2, ZNF354C, NLRP2, NLRP12, TRPM4, HBP1, KIF20A, TUBA1A, CAMK1D, RASGEF1A, PKP2, SYAP1, LIF, TRPC4,
ZNF560, FAM110C, PLPP6, FSTL4, NBPF15, IRAK4, BASP1, NOCT, ZXDB, DGKA, NUF2, NRK, DIS3L, TMEM106C, TCEAL4, TTC28, CYP4F22, USP9X, ZNF525, PCYT1B, ERVH48-1, CD99, PTPDC1, CHORDC1, SLC7A5,
DENND5A, DDR2, MAN2A2, PRMT8, XIRP2, ATP10A, PAOX, LMNTD2, CBFA2T2, PIM2, KIFC3, IDO1, XDH, RPL9, SERINC5, KDM5C, SYCP2L, ALOX5, ACHE, MAPK11, BCL11B, GPM6B, AGO4, PCDHB5, VCAN,
PPP1R3B, PAPPA2, R3HDM2, WDR72, DNAJB5, TRDN, CAAP1, DOCK3, GNAT2, TMEM101, CCDC120, COG4, AHNAK2, CSTA, LAMA2, TRANK1, NTN1, TAPBP, SDHA, CAPN7, MXRA5, SNTA1, PHKA1, ZNF518B, B3GNT9,
ADCY9, MBOAT1, IFITM3, TFE3, THSD4, EIF2S3, AKAP1, MT1F, JADE1, KIAA1191, APOO, CRLF1, PTPRN, TRIML2, POTEI, TMSB15C, ZNF558, CAPN2, MORF4L2, LONP1, KANK1, CAB39L, ZNF391, ATL3, MAGEB17,
YPEL1, SLITRK1
